# Pyrilamine-688 mg/kg in Water-Rat-Heart-3d

Organism: Rattus norvegicus
Source: Enrichr library DrugMatrix
Set type: genes differentially expressed in rat or human cells and tissues after a compound
Resource: https://ntp.niehs.nih.gov/drugmatrix/

Up-regulated or higher (294):
Mtarc2 Smtn Hmox1 Kansl2 Ctnnal1 Ndufs7 Golga7 Tubb4b Cops4 Phldb1 Adprhl1 Phlda3 Atp6v1h Ctsh Poglut3 Tprg1l Mmp2 Tob2 Cd36 Adam15 Dsp Rraga Ctdsp1 Slc7a6 Clic2
Ing4 Atp5mc3 Tjp1 Hipk1 Tmem38a Tarbp2 Lzts2 Csrp3 Stat2 Dab2ip Obscn Slc6a8 P2rx5 Prps1 Serf2 Ppp1cc Cd1d1 Lgals3bp Snx33 Acta1 Plcg1 Akr1b1 Ldha Maf1 Usp18
Trim63 Actn2 LOC100125365 Dennd4b Bsg Slc25a20 Trappc2l Cd63 Pitpnm1 Rnf10 Pmvk Acsl1 Mybpc3 Gpihbp1 Cstb Dmac2 Cops9 Pnpla2 Psmb7 Slc25a3 Rps15 Nap1l4 Tmem50b Clic5 Psma1
Eif5 Tmem126a Tmem256 Rpl6 Dffa Sumo3 Ube2b Bhlhe41 Pole4 Psme1 Cavin3 Stat3 Acad8 Ndufaf8 Ak3 Entpd4 Pola2 Hikeshi Mcrip2 Itga7 Wbp2 Zfp219 Fbxo6 Anxa2 Trim72
Dlc1 Mrps16 Mrpl16 Ndufa5 Popdc1 Nlgn2 Atp5mc2 Usp38 Plxnb1 Irf7 Kansl3 Parl Ccng1 Mrpl28 Tmpo Swi5 Ctbp1 Rarres2 Mmp15 Rab11b Lrrfip2 Atg101 Banf1 Vps29 Sox18
Uqcc2 Hspb8 Ubr4 Wipf3 Mcee Tns1 Laptm4b Tmem14c Rrad Htra1 Eif4g2 Akt2 Slc4a3 Coq10a Bloc1s2 Selenop Rab11fip5 Srp68 Ddx24 Med1 Fgf9 Coa5 Rtn4 Efr3a Tbc1d22b
Mllt6 Grpel1 Cyp4b1 Pdk4 Numa1 Etf1 Sdhb S100a4 Herpud1 Rtn2 Ppp1r18 Gars1 Itgb1bp2 Alpk3 Nedd4 Adamtsl4 Adgre5 Alas1 Ppp2ca Sertad1 Zeb1 C18h18orf32 Fbxw11 Hbs1l Hacd1
Lamtor1 Abcb6 Pitpnb Id1 Eln Rtl8a Mrpl17 Rbpms2 Git1 Eif3g Atp5pb Acadvl Lmcd1 Tnfrsf12a Apoe Ubqln1 Sf3b2 Canx Dnajc15 Med25 Ctbs Lamp1 Kmt2b Tcp1 Mypn
Mbd3 Ube2z Rapgef5 Cog2 Rpl12 Col5a1 Glod5 Adora3 Cpd Ndufb8 Trappc2 Rfx7 Pkig Sar1b Gpx3 Hfe Psmd3 Retsat Ucp2 Baiap2 Pdlim3 Pttg1ip Dnpep Marchf6 Nog
Plekhf1 Lias LOC120101643 Nedd8 Mims1 Ctsd Babam2 Ttn Dst Prdx2 Atp6v1c1 Dkk3 Ddi2 Cox10 Lage3 Id3 Actl6a Ndufa10l1 Gfpt2 Ptp4a3 Mpc1 Psmd4 Degs1 Kgd4 Tle5
Pla2g5 Pccb Per1 Xirp1 Vps25 Gpc1 Idh3g Kat2b Psmd2 Gda Gadd45a Clic4 Clu Akr1a1 Vdac2 Coq7 Dpp7 Chd4 Hrc Psmd11 Tmem80 Srsf5 Psmb3 Copa Rnh1
Hspa8 Sln Rab11a Pcsk6 Cox14 Ankmy2 Dot1l Agl Atp1b1 Ltbp4 Shank3 Mat2b Fuom Hipk2 Ndufb11 Ammecr1l Nsmaf Ndrg4 Ubqln4

Down-regulated or lower (306):
Acads Acat1 Acot13 Acss2 Acta2 Actr10 Adsl Auh Akap17a Akt1 Alkbh3 Amfr Ankrd13c Ankrd46 Anxa1 Araf Arf4 Arid2 Arl8b Atp5f1a Atp5f1c Atp5f1d Atp5mc1 Atp5mf Atp5po
Bag3 Bcap31 Bckdhb Bpnt1 Bri3 Btg2 Bzw2 C1qbp Calm2 Calm3 Cav1 Cavin1 Ccdc141 Ccdc167 Ccdc80 Ccn2 Ccnd2 Cd74 Cdk11bl1 Cfl1 Chchd3 Chpt1 Chst10 Churc1 Ciao2b
Cidea Ckm Clpx Clta Cnn3 Cnot10 Col4a1 Col4a5 Col6a1 Col6a3 Coq3 Cox6a2 Cox7b Cox8b Cpt1b Cr1l Cryab Cs Csde1 Cxxc5 Cycs Dcn Ddx6 Decr1 Depp1
Dhrs11 Dhrs7c Dnaja2 Dnajc8 Dohh Dstn Dusp7 Dync1i2 Dynll1 Ece1 Echs1 Eef1b2 Eef1g Ehd1 Ehd4 Ei24 Eif3h Eif5b-ps1 Esam Esd Etfb Fabp4 Fam120a Fam162a Fbxw5
Fh Fhl2 Fos Fth1 Fyttd1 G0s2 Gabarap Galnt2 Gdi2 Gja1 Hadh Hadhb Hdip1 Hhatl Hibadh Hk1 Hmga2 Hmgn1 Hnrnpk Hsbp1 Hspa5 Hspe1 Hypk Ibsp Idh3a
Immt Inpp5a Irf2bpl Itgb1 Itm2c Itpa Kank1 Kdelr2 Kiaa1191 Klhl41 Krcc1 L3mbtl2 Lamb1 Lamtor2 Ldb3 Ldhal1 Ldhb Lgals1 LOC364802 LOC690109 Lrpprc Lsm5 Ltap1 Luc7l2 Manf
Mavs Mdh2 Mlip Mmp14 Mrpl27 Mrpl4 Mrpl41 Mrps30 Mrps35 Mtx2 Myadm Myl3 Napa Nars2 Ndufa3 Ndufb10 Ndufb5 Ndufb7 Ndufs2 Ndufs6 Ndufv2 Nexn Nfib Nme2 Nnt
Nop10 Nrep Nudt4 Pabir1 Pacc1 Palm2akap2 Pcbp1 Pcca Pde4dip Pdk1 Pecr Perp Pgam1 Pgap6 Pgk1 Phlda1 Pkdcc Pklr Pln Pmp22 Pon2 Popdc2 Ppfibp1 Ppp1r3c Ppp2cb
Ppp4r1 Prph Psma4 Psma5 Psme2 Ptgr2 Ptpn11 Pts Pxdn Pxmp2 Qki Rab6a Ran Rasl10b Rbbp7 Rbis Rere Retreg1 RGD1561181 Rin2 Rnase4 Rpl10 Rpl10a Rpl23 Rpl29
Rpl32 Rpl39 Rps10 Rps11 Rps17 Rps19 Rps20 Rps3a Rps6 Rps8 Rpsa RT1-DMb S100a1 Samm50 Schip1 Sdcbp Sdhd Selenof Sert1 Sh3bgr Slc38a2 Slc4a1ap Smad5 Smim3 Snrnp27
Snrpb Snrpel1 Snw1 Sod1 Sod2 Son Sorbs1 Sorbs2 Sparc Spink8 Spop Stard7 Stmn1 Sub1 Sypl1 Tacr1 Tagln2 Tardbp Tcf4 Tfrc Tgm2 Tgoln2 Timm10 Timm17a Tmcc2
Tmed9 Tmem134 Tnni3 Tpd52l1 Tpd52l2 Tpm1 Tpm2 Tpm4 Tppp3 Tpt1 Tsc22d4 Ttc1 Txn1 Ubl3 Ugp2 Uqcrc2 Uqcrh Usp14 Vdac3 Vegfa Vim Vps51 Vrk3 Wdr13 Wsb2
Ybx1 Ybx3 Ywhah Zfp36l1 Zfx Zswim8
